# Betamethasone dipropionate_NCI-H2347

Organism: Homo sapiens
Source: Harmonizome dataset Tahoe Therapeutics Tahoe 100M Perturbation Atlas
Set type: drug perturbation
Association: gene-drug perturbation associations by differential expression of gene following drug perturbation
Measurement: gene expression by RNA-seq

Betamethasone dipropionate perturbation in NCI-H2347 cell line (Tahoe Therapeutics)

Increased expression (100):
- MT2A (metallothionein 2A)
- TOP1 (DNA topoisomerase I)
- BIRC3 (baculoviral IAP repeat containing 3)
- FN1 (fibronectin 1)
- POTEF (POTE ankyrin domain family member F)
- TMSB10 (thymosin beta 10)
- KRT7 (keratin 7)
- KRT8 (keratin 8)
- ERRFI1 (ERBB receptor feedback inhibitor 1)
- EPS8 (EGFR pathway substrate 8, signaling adaptor)
- ZFP36L1 (ZFP36 like 1 zinc finger CCCH-type)
- FTH1 (ferritin heavy chain 1)
- AHNAK (AHNAK nucleoprotein)
- KRT18 (keratin 18)
- ATP1A4 (ATPase Na+/K+ transporting subunit alpha 4)
- FKBP5 (FKBP prolyl isomerase 5)
- SLC20A1 (solute carrier family 20 member 1)
- AKAP13 (A-kinase anchoring protein 13)
- ANXA2 (annexin A2)
- HOMER2 (homer scaffold protein 2)
- ACTG1 (actin gamma 1)
- LAMB3 (laminin subunit beta 3)
- TIPARP (TCDD inducible poly(ADP-ribose) polymerase)
- ATP2B4 (ATPase plasma membrane Ca2+ transporting 4)
- LDHA (lactate dehydrogenase A)
- KLF6 (KLF transcription factor 6)
- S100A6 (S100 calcium binding protein A6)
- MBNL1 (muscleblind like splicing regulator 1)
- CCND1 (cyclin D1)
- ZBTB20 (zinc finger and BTB domain containing 20)
- ARF1 (ARF GTPase 1)
- BASP1 (brain abundant membrane attached signal protein 1)
- TANC2 (tetratricopeptide repeat, ankyrin repeat and coiled-coil containing 2)
- SSBP2 (single stranded DNA binding protein 2)
- RAD21 (RAD21 cohesin complex component)
- TSC22D3 (TSC22 domain family member 3)
- RPS4X (ribosomal protein S4 X-linked)
- RPL35A (ribosomal protein L35a)
- MT1E (metallothionein 1E)
- IQGAP1 (IQ motif containing GTPase activating protein 1)
- IL6ST (interleukin 6 cytokine family signal transducer)
- SACK1A (scaffolding CK1 anchoring protein A)
- EEF2 (eukaryotic translation elongation factor 2)
- DPP4 (dipeptidyl peptidase 4)
- NEDD4L (NEDD4 like E3 ubiquitin protein ligase)
- AREG (amphiregulin)
- UBE2E1 (ubiquitin conjugating enzyme E2 E1)
- RBM25 (RNA binding motif protein 25)
- HIF1A (hypoxia inducible factor 1 subunit alpha)
- LPP (LIM domain containing preferred translocation partner in lipoma)
- ESYT2 (extended synaptotagmin 2)
- FGD4 (FYVE, RhoGEF and PH domain containing 4)
- MMAB (metabolism of cobalamin associated B)
- RPL23 (ribosomal protein L23)
- EGFR (epidermal growth factor receptor)
- PHLDB2 (pleckstrin homology like domain family B member 2)
- RASAL2 (RAS protein activator like 2)
- VIM (vimentin)
- SGPP2 (sphingosine-1-phosphate phosphatase 2)
- PYGB (glycogen phosphorylase B)
- FCHO2 (FCH and mu domain containing endocytic adaptor 2)
- HMGA1 (high mobility group AT-hook 1)
- HNRNPA1 (heterogeneous nuclear ribonucleoprotein A1)
- UBE2E2 (ubiquitin conjugating enzyme E2 E2)
- BCL2L1 (BCL2 like 1)
- EREG (epiregulin)
- MT1X (metallothionein 1X)
- NIBAN2 (niban apoptosis regulator 2)
- RNF145 (ring finger protein 145)
- SEC31A (SEC31 homolog A, COPII component)
- PTPN12 (protein tyrosine phosphatase non-receptor type 12)
- MAL2 (mal, T cell differentiation protein 2)
- EDN1 (endothelin 1)
- FLNB (filamin B)
- GNAS (GNAS complex locus)
- SSR3 (signal sequence receptor subunit 3)
- DUSP12 (dual specificity phosphatase 12)
- HSP90AB1 (heat shock protein 90 alpha family class B member 1)
- PTPRF (protein tyrosine phosphatase receptor type F)
- COPA (coat protein complex I subunit alpha)
- IRS2 (insulin receptor substrate 2)
- CALM1 (calmodulin 1)
- BDP1 (BDP1 general transcription factor IIIB subunit)
- LMO7 (LIM domain 7)
- KPNB1 (karyopherin subunit beta 1)
- CD55 (CD55 molecule (Cromer blood group))
- CFLAR (CASP8 and FADD like apoptosis regulator)
- LARP1 (La ribonucleoprotein 1, translational regulator)
- ERBIN (erbb2 interacting protein)
- VCL (vinculin)
- HMGB2 (high mobility group box 2)
- ITPR3 (inositol 1,4,5-trisphosphate receptor type 3)
- AHNAK2 (AHNAK nucleoprotein 2)
- SF3B1 (splicing factor 3b subunit 1)
- EGR1 (early growth response 1)
- S100A10 (S100 calcium binding protein A10)
- TFCP2L1 (transcription factor CP2 like 1)
- B4GALT1 (beta-1,4-galactosyltransferase 1)
- NDFIP1 (Nedd4 family interacting protein 1)
- GNB1 (G protein subunit beta 1)

Decreased expression (100):
- NDRG1 (N-myc downstream regulated 1)
- ITGA2 (integrin subunit alpha 2)
- GAPDH (glyceraldehyde-3-phosphate dehydrogenase)
- ERO1A (endoplasmic reticulum oxidoreductase 1 alpha)
- HSP90B1 (heat shock protein 90 beta family member 1)
- NAMPT (nicotinamide phosphoribosyltransferase)
- DTNA (dystrobrevin alpha)
- SQSTM1 (sequestosome 1)
- FAM13A (family with sequence similarity 13 member A)
- RPS2 (ribosomal protein S2)
- ELF3 (E74 like ETS transcription factor 3)
- FBXO32 (F-box protein 32)
- TXNRD1 (thioredoxin reductase 1)
- GOLGA4 (golgin A4)
- PLOD2 (procollagen-lysine,2-oxoglutarate 5-dioxygenase 2)
- DCBLD2 (discoidin, CUB and LCCL domain containing 2)
- HSPA5 (heat shock protein family A (Hsp70) member 5)
- UPP1 (uridine phosphorylase 1)
- ASPH (aspartate beta-hydroxylase)
- DSCAM (DS cell adhesion molecule)
- GPRC5A (G protein-coupled receptor class C group 5 member A)
- ARRDC3 (arrestin domain containing 3)
- UBA6 (ubiquitin like modifier activating enzyme 6)
- LAMC2 (laminin subunit gamma 2)
- NFKB1 (nuclear factor kappa B subunit 1)
- TMSB4X (thymosin beta 4 X-linked)
- ATP1B1 (ATPase Na+/K+ transporting subunit beta 1)
- RPS6 (ribosomal protein S6)
- RAB11FIP1 (RAB11 family interacting protein 1)
- SLC5A3 (solute carrier family 5 member 3)
- LYN (LYN proto-oncogene, Src family tyrosine kinase)
- EEF1A1 (eukaryotic translation elongation factor 1 alpha 1)
- NAV2 (neuron navigator 2)
- KHDRBS3 (KH RNA binding domain containing, signal transduction associated 3)
- TSC22D2 (TSC22 domain family member 2)
- PPARD (peroxisome proliferator activated receptor delta)
- MAP4K5 (mitogen-activated protein kinase kinase kinase kinase 5)
- STAT1 (signal transducer and activator of transcription 1)
- FNDC3B (fibronectin type III domain containing 3B)
- ISG15 (ISG15 ubiquitin like modifier)
- TBL1XR1 (TBL1X/Y related 1)
- ABTB2 (ankyrin repeat and BTB domain containing 2)
- DUSP10 (dual specificity phosphatase 10)
- RPL7 (ribosomal protein L7)
- PTMA (prothymosin alpha)
- FAM3C (FAM3 metabolism regulating signaling molecule C)
- TRIO (trio Rho guanine nucleotide exchange factor)
- MYO6 (myosin VI)
- ANKRD37 (ankyrin repeat domain 37)
- TMF1 (TATA element modulatory factor 1)
- MYO5B (myosin VB)
- GBE1 (1,4-alpha-glucan branching enzyme 1)
- MXD1 (MAX dimerization protein 1)
- SPAG9 (sperm associated antigen 9)
- FHIP1A (FHF complex subunit HOOK interacting protein 1A)
- PLAUR (plasminogen activator, urokinase receptor)
- PAPOLA (poly(A) polymerase alpha)
- CALM2 (calmodulin 2)
- CPNE8 (copine 8)
- SMAD3 (SMAD family member 3)
- RPS12 (ribosomal protein S12)
- UBC (ubiquitin C)
- RPL32 (ribosomal protein L32)
- RPL38 (ribosomal protein L38)
- RYBP (RING1 and YY1 binding protein)
- BHLHE40 (basic helix-loop-helix family member e40)
- HOOK2 (hook microtubule tethering protein 2)
- TENT2 (terminal nucleotidyltransferase 2)
- UBR5 (ubiquitin protein ligase E3 component n-recognin 5)
- H1-4 (H1.4 linker histone, cluster member)
- ZNF292 (zinc finger protein 292)
- HERC5 (HECT and RLD domain containing E3 ubiquitin protein ligase 5)
- STARD4 (StAR related lipid transfer domain containing 4)
- FTL (ferritin light chain)
- PTK2 (protein tyrosine kinase 2)
- BNIP3L (BCL2 interacting protein 3 like)
- RPLP2 (ribosomal protein lateral stalk subunit P2)
- MKI67 (marker of proliferation Ki-67)
- TOP2A (DNA topoisomerase II alpha)
- DUSP5 (dual specificity phosphatase 5)
- ANO6 (anoctamin 6)
- BRD2 (bromodomain containing 2)
- PGK1 (phosphoglycerate kinase 1)
- ANLN (anillin, actin binding protein)
- MDM2 (MDM2 proto-oncogene)
- RICTOR (RPTOR independent companion of MTOR complex 2)
- RPS23 (ribosomal protein S23)
- RPS13 (ribosomal protein S13)
- CSTB (cystatin B)
- TPM3 (tropomyosin 3)
- SLMAP (sarcolemma associated protein)
- KIAA1217 (KIAA1217)
- EXT1 (exostosin glycosyltransferase 1)
- RPL37A (ribosomal protein L37a)
- HIVEP2 (HIVEP zinc finger 2)
- RPS29 (ribosomal protein S29)
- LNPEP (leucyl and cystinyl aminopeptidase)
- FAM162A (family with sequence similarity 162 member A)
- PTP4A2 (protein tyrosine phosphatase 4A2)
- CENPF (centromere protein F)
